Organism: Homo sapiens
Source: Harmonizome dataset NIBR DRUG-seq U2OS MoA Box Gene Expression Profiles
Set type: drug perturbation
Association: gene-drug perturbation associations by differential expression of gene following drug perturbation
Measurement: gene expression by RNA-seq

Increased expression (495):
TAGLN, KRT17, ATP6V0B, MT2A, HRNR, UPP1, TIMP1, SDC4, CSRP1, RHOC, TM4SF1, CDC20, PFN1, PSMD2, KRT34, MT1E, PFDN2, FOXD1, SSR3, PLAUR, SPHK1, PDLIM4, CD63, KRTAP2-3, TSPO,
EIF6, PHLDA2, HSPA8, ACTG1, INSL4, CCL3, IL24, TMSB10, KISS1, SPNS1, LINC02762, TGM2, MRPS34, FN1, CLIC1, ITPA, CIB1, CCNB1, RANGAP1, TMBIM6, ZNF593, MTCH1, RPS19BP1, COTL1, IL11,
ATG101, BCL2A1, KIFC3, PPY, OCIAD2, NOP16, IL18, NME1, PIM3, AUP1, MAFF, ARPC4-TTLL3, PRR9, SMAGP, SYTL3, TIMM13, SNU13, PUF60, CAPN2, PPIF, DVL1, TPD52L2, ID3, PSMB3, CSNK2B,
TMEM147, POTEF, EIF4EBP1, SLC52A2, HBEGF, MYL9, UBE2S, CTTN, CD59, ZNHIT1, FGF5, FAU, C11orf24, LSM7, UBALD2, CLMB, MRPL52, ITGA5, MAP2K3, GSTO1, NUDC, UBA52, CTPS1, SLC66A2, RNF145,
HSP90AB1, PTTG1, SLC3A2, ARFGAP1, RPL31, SCAMP3, EXOSC4, LAMTOR5, FGF1, CDC42EP1, AEN, ETV4, PTPRF, RFTN1, SSR4, WDR1, BIRC5, ARPC1B, RHOF, ERCC1, PCSK7, GSTP1, PPP1R18, CD44, EPHA2,
DCUN1D5, PPM1F, MDH2, DUSP12, ASB1, YIF1A, RNASE1, SH3BGRL3, CCT6A, OSBP2, PSMA5, JMJD6, GPATCH4, TRPM2, PTRH2, MAP1LC3B, TXNL4A, MAPKAPK2, CCT2, YRDC, PLAU, TRIB3, TRAF1, GLRX, PSMB1,
PHC2, RNF181, ACTG2, PCID2, ZNF598, CCT4, ARHGAP22, VGF, DUSP3, FOSL1, SLAMF9, TNIP1, DCTPP1, LDHA, MYL12B, NME1-NME2, PXDN, CREB5, LAMB3, HMOX2, CHPF, CCT5, IMP4, MRPL15, KRT15,
MT1X, RND3, CMTM3, RNASE7, CIAO2B, CSNK1E, NDUFS4, MT1H, LRRFIP1, EFHD2, ROBO4, EBNA1BP2, SEMA7A, RPL29, DUSP7, NR4A3, NFKBIE, SLC20A1, SLC25A21, SLC39A13, AGO2, ADRM1, TPM2, NXF1, GRAMD1B,
TMED3, EMC3, KRT18, GPR176, RUVBL2, LRRC59, RPL37, POMGNT1, PSMB7, EXTL3, DYNLL1, GPSM1, GRWD1, NANS, ATOX1, PIEZO1, MCL1, AREG, SPOCD1, PRELID1, WDR74, IRAK1, TOMM34, POLR2G, ENTPD6,
USP36, SCG5, RPLP2, RAB32, SAMD4A, SH3GL1, TMED2, TOMM40, MRPS2, UCK2, MRPL41, PSMB5, ZYX, QSOX1, BCAP31, TOMM5, SNRPD2, DCBLD2, PLEC, DNAJA1, SAR1A, ELOVL5, MAP7D1, BATF, LTBR,
SPRR2D, SSR2, UROD, AMPD2, PRDX4, UFM1, FRMD6, MCTS1, DUS1L, PSMG3, DCLK1, ILF2, UBB, RELB, MFSD2B, SOWAHC, KLF16, EMC6, POLR1D, NDUFV1, GPR3, SLC7A5, COPE, STX1A, MAST2,
ISG20, SLC25A37, MAPKAPK3, B4GALT3, PPP1R15A, ANTXR2, OLAH, DGKD, PSMA7, CAPN15, POP7, COMMD7, EMILIN2, TPM4, ESM1, TMEM208, ERRFI1, TMEM158, MAP1LC3B2, ZNF316, SIRPA, RAN, MRPL20, STOML2, COPRS,
EMC8, ITGA6, MICAL2, HLA-B, ERVK3-1, SH2D5, GATAD2A, ATP5F1B, TPST1, ARF4, RRP12, AVPI1, PYCR1, PPFIBP1, NOSIP, FRMD8, TNFRSF12A, DLGAP4, CKS2, PFDN5, RAC2, SLC43A3, DUSP5, PTPRN, COL22A1,
COX19, ATP5MC1, SLC1A5, NUDCD1, RBM42, GADD45GIP1, ALPL, KCNG1, REEP5, RBM8A, RNASEK, PLXNA1, BTN3A3, HLA-A, FDPS, LRRC8A, PRMT1, PRMT5, NCLN, NPDC1, CD274, TIMM50, LETM2, AIMP2, CYSTM1,
CDK7, NNMT, CTSB, TFRC, NDUFB4, ATP5MF, PLPP2, SUN3, RPS29, GGT1, CNIH4, LY6E, EIF3K, B3GAT3, CNN3, CDC42, CAMK2N1, CST3, MYDGF, EIF1, TTC9B, SRF, PSMG4, TMX2, RGMB,
NPM3, MRTO4, PPP1R14B, IL32, BOLA2B, TMEM171, UBE2N, RPS24, MYC, BDNF, PSMB6, SYP, NDUFB8, EMC4, EEF1AKMT4, NUDT5, PSMD14, VASP, ARC, POLR3D, KDELR2, LSM10, GUK1, ATG12, B4GALT2,
KLHL21, DGKI, ZNRD2, CORO2B, RPS17, EIF2B4, CCL4, HGS, ARPC2, SF3B5, BAG1, NOP10, NDEL1, C5orf46, RPL36AL, EGFR, MYL7, CUTA, TNFRSF10B, RABEPK, ATAD3B, PI4KB, PRDX5, WDR46, MTLN,
SNRPB, SLC6A8, PLOD3, GRINA, ITPRIP, RACK1, ATG4B, SLC19A1, MGLL, CAP1, TTLL12, GLIPR1, OSCAR, TLNRD1, PDCD11, COMMD5, ABHD2, MGAT5, SERPINB8, TRIM58, RANBP1, QTRT1, SLC20A2, RPS2, DNHD1,
ATP6V0E1, PRNP, POLR3H, SLIRP, DNPEP, SUN2, WDR77, TMEM258, DMAC1, SLC39A14, RNF123, CALU, CCT3, BAK1, MMP3, DHX37, AAMP, CDH4, TRMT112, LAMA1, EIF2B5, DNMBP, COX5B, SFT2D1, POMP,
MED15, TGFBR2, WDR54, MIIP, MIMS1, S100A6, MED10, MRPS23, EMG1, RSL24D1, TMEM205, SPRED2, RAI14, PES1, CD81, PPAN-P2RY11, DDX41, SERTAD1, LAMTOR1, ATAD3A

Decreased expression (486):
TUBB, DHRS2, BMP4, EDN2, TMSB4X, GADD45B, LOXL4, PCLAF, MDK, TUBA3C, CSDC2, TK1, ID1, SSC4D, HSD17B4, GINS2, PMEPA1, RRM2, PLCXD1, WNT6, MXD3, MAGED1, CXCL14, MCM6, TMEM37,
MCM3, FDXR, CPA4, TPM1, TRIM16, IMPA2, EEF1A1, CRIP2, RNF187, MCM5, UBL4A, SAC3D1, COL1A1, ANXA8L1, CARHSP1, TUBB4B, TPT1, PTMA, PLCD1, PPDPF, MN1, ALDH3B1, CENPM, UCP2, C1orf198,
WNT11, GSTM4, HAPLN1, COL16A1, CDKN1C, AKIP1, TNNT2, ARL4C, CAV1, SERPINH1, HRCT1, JUND, SOX4, CNPY4, PCLO, ROGDI, PDLIM1, HSPA1A, MYH10, F2R, FTL, POLA2, CXXC5, PLK2, MFAP2,
BEX3, TNNI3, TUBA1B, TYMS, MCM7, TGM1, TUBA4A, TP53I11, FOXS1, MUSK, LMCD1, MOV10, NXN, SUMO2, NME3, PRAME, DDB2, PDLIM2, HCFC1R1, ALOX5, KRT8, AHNAK2, EEF1A2, NINJ1, NOTCH3,
AK5, CCDC102A, TP53I3, ARL6IP1, THOC6, MAGED4B, TUBA1A, AJUBA, ARHGEF40, GAMT, SNRPN, S100PBP, TRIM5, NCAPH2, CBX2, ACKR3, CHD4, GABARAP, TUBB2B, LAMA5, DEPP1, MAB21L4, FSCN1, CLPTM1L, CBX4,
SMAD6, GLI2, PIANP, E2F1, WBP1, CREB3L1, CDK4, ZDHHC12, PRKRIP1, GAS6, RBP1, TNNT1, RASSF4, NONO, PINK1, CIRBP, MAGEF1, GNAS, SLC12A7, RHOBTB3, ERG28, SCX, HR, IDH2, WDR76,
PHLDB1, GPC1, SYNPO, TUFT1, ABLIM1, DAND5, C1QTNF12, LYPD1, TUBB6, DDIT4, ERV3-1, LMO4, HBP1, FZD2, AP2M1, NDN, RAB11FIP4, SLC25A1, ZWINT, TLN1, GLIS2, NPPC, TMSB15B, FEN1, GPX1,
APEX2, LRRC37B, DUT, DNAJB2, LPCAT3, RCAN3, KREMEN2, WFS1, APOL1, CCDC12, MAGED2, THY1, ADGRG1, METAP1, CD70, CYB5A, TP73, MPND, LRRN1, KPNB1, ZKSCAN2, SLC22A17, KRT80, TRIR, CBX1,
PHGDH, SDR39U1, ZNF251, ASIC1, C19orf81, GLIPR2, SOCS1, PIDD1, ANAPC15, CHAMP1, SPSB2, MISP, IFT22, RING1, ACO1, XPC, FAM111A, ATAD5, GSN, IER5, DUSP15, TOP2A, FXYD6-FXYD2, DSCC1, IP6K2,
TMEM106C, TTC3, SERTAD4, CDKN2C, MRGBP, ADI1, NREP, HSPB1, AP4M1, SEMA3B, TUBA1C, GATAD2B, MRPL11, SERPINE1, RBFOX2, NFKBIA, SNCG, NCOA1, ELAVL1, DNMT1, ARPIN-AP3S2, TNFSF9, KCNJ3, RBM5, RPS18,
IGF1R, GPS2, CDCA3, MMP24, SMIM29, GSDMD, PLCE1, HDLBP, ARSI, SMARCA4, CCDC24, PDXK, KIF20B, MTHFD1, KRT10, PRAG1, ZNF467, SPACA6, ZXDB, EHMT2, MAP3K20, HOXC6, PNMA1, PARD6G, SUOX,
TEDC2, PALM, SEMA3F, UBTF, ZFP90, SMAD7, SH3BP5, PHPT1, HNRNPA2B1, RAB11FIP1, PSD3, APLP1, RAB43, LRIG1, DVL2, ASTN2, RBM23, SELENOW, RPL3, RAP2B, IFI30, NES, BMP5, FADS2, ARID1A,
UXT, RMI2, ASRGL1, CCDC71, SIVA1, BNIP3L, TUT4, ADGRB2, ZNF580, MINDY4, TCP11L1, GGTLC2, MARCKSL1, BIRC7, PRR36, GINS4, RASA4B, HEXIM1, E2F2, CENPH, JADE1, PLXNB2, PACSIN3, BTG2, NRM,
TARDBP, RAB26, PLEKHG2, THAP7, TUBG1, KLHL22, RXRA, HPS4, VAMP2, ATXN2, DEPDC5, ZNRF2, MMP2, EIF4B, THAP8, COMMD4, DNAJB1, MRPL57, RTN4R, ASF1B, TCF19, CLSPN, CCNE1, NUDT16L1, TRRAP,
ARL4D, GXYLT2, TOR3A, L2HGDH, ZNF608, RPL5, RTL8C, PTPRA, LDLRAD4, TNRC6B, ZNF487, PKM, ASS1, CENPF, ZBTB3, CCDC80, EFNA1, SENP1, ZFYVE26, TFDP1, ZMYM3, CCHCR1, INPP5J, ZNF395, LARP6,
PRPF8, SLBP, FOXO6, ARL3, TNS1, FOSL2, SREBF1, VAMP1, GALNT17, RNF216, TNS3, EPHX1, PTOV1, PPME1, CYFIP2, POLR1A, TIA1, MIB2, PRRC2B, SYTL1, MLLT11, RAB34, SDC2, FN3KRP, SRSF4,
NEFL, ISCU, IRS1, CNFN, SMIM1, INKA2, GPR162, TLCD4, CZIB, SRRD, INHBE, RFC2, GPX4, CDCA7L, KHDRBS1, MTURN, CCDC9B, RUSC1, TRIM37, NT5C, SF3B3, EPHB3, KCNMB4, CCDC85B, CALM2,
RIMS3, STEAP3, XPO1, NXPE3, C14orf132, CBX5, SLC2A4RG, BCL7C, AP1M2, TMEM255A, HIRIP3, PALM3, SSBP3, ESYT1, PHACTR4, TSC22D1, PBX1, ZBED3, CSTB, ANXA10, DYSF, STMN1, SDF4, SHOC1, SEPTIN6,
PTP4A3, AMIGO2, RAB7B, C1QTNF2, CACFD1, NAP1L1, SLC29A4, SMIM10L1, FBXL16, MRFAP1, C11orf71, HNRNPUL1, RNF144A, ANAPC2, OXLD1, SARDH, RARRES2, LSM14B, LFNG, BAZ1B, RFX2, SPATA33, C17orf67, CMBL, NAT14,
SEPTIN11, DHX9, FZD1, SPACA9, SERPING1, NYNRIN, SDC1, SCD, CDPF1, ISCA2, TENM3

Gene set: AD-86-OB87_10uM
Dose=10uM, Tirbanibulin, c-src allosteric inihitor;Tubulin polymerization inhibitors;Antimitotic Drugs;Inhibitors of Signal Transduction Pathways;Src Kinase Inhibitors;allosteric Src inhibitor targeting SRC, TUBG2 (Novartis, 23635314)
Link: https://pubchem.ncbi.nlm.nih.gov/compound/23635314
